# Igmesine

Organism: Homo sapiens
Source: Enrichr library LINCS L1000 Chem Pert Consensus Sigs
Set type: genes differentially expressed after treatment with a drug or compound
Resource: https://maayanlab.cloud/sigcom-lincs/#/Download

Up-regulated or higher (244):
ABCG1 ACOT9 ADA2 ADAM9 ADI1 ADRB2 AK1 ALCAM ALDOA AMPD3 ANPEP AOC1 AP3S1 APOC1 APOD ARMC1 ARMCX2 ATF1 ATF3 ATP6V1D ATP6V1H AXL BDKRB1 BEX3 BEX4
BRINP3 BST2 BTBD3 BTG1 C2CD2 CA2 CALR CAMK2N1 CAPG CBR1 CCR7 CD37 CD44 CD52 CD58 CD59 CD84 CD86 CD9 CDC20 CDC42EP3 CDK14 CEMIP CFD CHIC2
CITED2 CKB CNIH1 CNPY3 CNTNAP2 COL11A1 COMP COPS5 CPNE3 CREB1 CXCL8 CXCR4 CYP27A1 DCAF6 DCK DKK1 DKK3 DLK1 EAPP EMP2 EVI2A F2RL1 F3 FABP7 FADS2
FBLN1 FBN2 FCER1A FGFR4 FKBP14 FLNC FST FSTL1 FUS FXYD2 FXYD5 FXYD6 GALNS GAS2 GATM GCLM GEM GGH GLRX GPX1 GSTO1 GTF2A2 HAL HBD HLA-DQA1
HOMER3 HOXB2 HOXB6 HPCAL1 HPRT1 HSPA13 HTRA1 ID1 ID2 ID3 IFIT1 IFITM2 IGFBP1 IGFBP6 IL11 IMPA2 INHBA ITGAE ITGB2 JPT2 KIAA0513 KLHL9 KRT10 KYNU LDOC1
LITAF LPAR1 LSP1 LTBP1 LXN LY86 MAGEA4 MAP1LC3B MATN2 MCOLN1 MET MGLL MNAT1 MOSPD1 MPC2 MPHOSPH6 MSR1 MYBL1 MYO1D NCF2 NETO2 NME7 NPTX2 NR3C1 NUSAP1
OLR1 OSBPL3 P3H2 PAPPA2 PCP4 PDGFA PECR PERP PFN2 PGK1 PHACTR2 PKM PKP2 PLD3 PLEKHF2 PLK1 PPARGC1A PPBP PPM1B PPP2R3C PRKAR2B PRKCZ PTGS2 PTP4A1 PTPRC
RAB1A RAMP1 RBM3 RGCC RIN2 RMDN1 RRS1 RTN4 RXRA S100A9 SCFD1 SDS SEC23A SERPINB2 SGMS1 SH3BGRL3 SH3BP4 SLC15A2 SLC25A46 SLC38A1 SLC38A2 SLC38A6 SMS SNAI2 SNX13
SNX7 SOAT1 SORL1 SOX11 SPAG1 SPP1 SPRED2 SPTSSA STAP1 STK10 STK26 STMN1 STMN2 STRN3 STX4 SYBU TAGLN2 TAGLN3 THBS1 THY1 TIAM1 TIMP3 TMED7 TMEM126B TMEM14B
TMEM45A TMPRSS3 TMSB15A TMT1A TNC TNFRSF12A TOX3 TPD52L2 TPM4 TUBA1A UAP1 UBE2L6 UBE3C VEGFC VNN2 XYLT1 ZFAND1 ZMIZ1 ZNF395

Down-regulated or lower (245):
A2M, AADAC, ABCF1, ACAA1, ACSL5, ADD3, AGR2, AGTR1, AIM2, AK4, AKAP1, AKR1B10, ALDH1A1, AMMECR1, ANXA10, APOC3, AQP1, ARHGEF3, ARID4B, ARL4A, ATF5, BAMBI, BCL3, BHLHE41, BIK,
BRD2, C1S, CCDC47, CCL18, CCL4, CCL8, CCNA1, CD79A, CDH3, CDK13, CDK19, CDK5RAP3, CDKN1B, CEACAM5, CES1, CH25H, CHD4, CHMP4A, CIAO3, CIAPIN1, CLEC2B, COL15A1, COL4A1, CRIP1, CRYBG3,
CSAD, CSE1L, CTTN, CX3CL1, CXADR, CXCL9, CYP2C18, DDT, DDX42, DEFB4A, DHRS11, DIO2, DSC2, DSG3, DSP, DYRK3, ECHDC2, ECPAS, EDF1, EDNRB, EFCAB14, EFNB2, EIF4G1, EIF5A, EIF5B,
ELF3, ENC1, ENDOG, EPHX1, EPS8L1, ESR1, EXOSC4, F13A1, FABP1, FABP4, FBP1, FBXO46, FMO1, FNDC3B, FOSB, FUCA1, GALC, GALNT1, GALNT11, GALNT7, GBP1, GBP2, GNG11, GOLGA8A, GOLGA8H,
GOLM1, GPD1L, GPM6B, GRB7, GREB1, GRHPR, GRIA2, GSDMB, GSTA1, GSTK1, GZMA, GZMB, GZMH, HEPH, HLA-DRA, HLA-DRB1, HOMER1, IARS2, IDO1, IGF1, INSR, KANK1, KDM3A, KLF2, KLK10,
KLK11, KLK13, KRAS, KRT13, KRT14, KRT15, KRT16, LAMC1, LANCL2, LUC7L3, LUM, LY6D, MALT1, MAP7, MCCC2, MECOM, MED1, MINK1, MKNK2, MLEC, MMP12, MOK, MRPS2, MRPS30, MSL1,
MTA1, MTUS1, MYBPC1, MYO5C, NDNF, NFIB, NID1, NKG7, NTRK2, NUDT4, ORC1, ORM1, P2RY14, PAX5, PCDH9, PCK2, PCNA, PCSK5, PFKFB3, PHIP, PIM2, PKP3, PLCB3, PLEKHM1, PLSCR4,
PMP22, PNISR, PNKP, PODXL, POU2AF1, PPL, PPP1R9A, PRSS21, PSAT1, PTCH1, PTP4A3, RAB21, RALGDS, RESF1, RFC5, RGL1, RHOBTB3, RNF167, RNF187, SCAND1, SCGB2A2, SCNN1A, SCO2, SEMA6A, SERPINA1,
SETD2, SFN, SIDT2, SLC39A6, SLC4A4, SLCO1B3, SMAD6, SNCA, SNTB2, SOBP, SOX17, SPARCL1, SRPRA, SRSF4, STT3A, SUV39H1, SYNM, TACSTD2, TAF1D, TCIM, TCN1, TCTA, TDRD7, TEX10, TF,
TFF1, TGM3, TM9SF3, TMEM100, TMEM176B, TMPRSS11E, TNFAIP6, TRAPPC8, TRPM4, TUBB6, UBAP2, UBE2J1, WEE1, WIPF2, XPO7, ZBTB35, ZNF24, ZNF586, ZNF589, ZW10
